Gene set: Lopinavir_NCI-H2347
Species: Homo sapiens
Database: Harmonizome dataset Tahoe Therapeutics Tahoe 100M Perturbation Atlas
Description: Lopinavir perturbation in NCI-H2347 cell line (Tahoe Therapeutics)
Set type: drug perturbation
Association: gene-drug perturbation associations by differential expression of gene following drug perturbation
Measurement: gene expression by RNA-seq

Increased expression (100):
- MYH9 (myosin heavy chain 9)
- PLEC (plectin)
- FN1 (fibronectin 1)
- TRIO (trio Rho guanine nucleotide exchange factor)
- MYO5B (myosin VB)
- ITGA2 (integrin subunit alpha 2)
- AKAP13 (A-kinase anchoring protein 13)
- ELL2 (elongation factor for RNA polymerase II 2)
- DTNA (dystrobrevin alpha)
- B4GALT5 (beta-1,4-galactosyltransferase 5)
- DCBLD2 (discoidin, CUB and LCCL domain containing 2)
- ERRFI1 (ERBB receptor feedback inhibitor 1)
- KDM6A (lysine demethylase 6A)
- HSPA8 (heat shock protein family A (Hsp70) member 8)
- PTPN12 (protein tyrosine phosphatase non-receptor type 12)
- LAMC2 (laminin subunit gamma 2)
- MYO6 (myosin VI)
- FNDC3B (fibronectin type III domain containing 3B)
- USP9X (ubiquitin specific peptidase 9 X-linked)
- PPARD (peroxisome proliferator activated receptor delta)
- RPSA (ribosomal protein SA)
- FAM3C (FAM3 metabolism regulating signaling molecule C)
- SMURF1 (SMAD specific E3 ubiquitin protein ligase 1)
- EEF1A1 (eukaryotic translation elongation factor 1 alpha 1)
- ZFAND6 (zinc finger AN1-type containing 6)
- MACF1 (microtubule actin crosslinking factor 1)
- AFDN (afadin, adherens junction formation factor)
- MCTP2 (multiple C2 and transmembrane domain containing 2)
- ANXA1 (annexin A1)
- MICAL3 (microtubule associated monooxygenase, calponin and LIM domain containing 3)
- ATP13A3 (ATPase 13A3)
- PPP1R15A (protein phosphatase 1 regulatory subunit 15A)
- RPL4 (ribosomal protein L4)
- TENT2 (terminal nucleotidyltransferase 2)
- SNX9 (sorting nexin 9)
- ABI1 (abl interactor 1)
- DSCAM (DS cell adhesion molecule)
- RPL3 (ribosomal protein L3)
- STRN3 (striatin 3)
- CTNND1 (catenin delta 1)
- UBR5 (ubiquitin protein ligase E3 component n-recognin 5)
- CXCL8 (C-X-C motif chemokine ligand 8)
- IGF2BP2 (insulin like growth factor 2 mRNA binding protein 2)
- ERBIN (erbb2 interacting protein)
- SAMD4A (sterile alpha motif domain containing 4A)
- CTNNA1 (catenin alpha 1)
- PSME4 (proteasome activator subunit 4)
- SEMA3A (semaphorin 3A)
- ZFAND3 (zinc finger AN1-type containing 3)
- NCKAP1 (NCK associated protein 1)
- NEK7 (NIMA related kinase 7)
- HIVEP2 (HIVEP zinc finger 2)
- STARD4 (StAR related lipid transfer domain containing 4)
- YTHDC1 (YTH N6-methyladenosine RNA binding protein C1)
- DUSP10 (dual specificity phosphatase 10)
- FLNA (filamin A)
- NAV2 (neuron navigator 2)
- EFNA5 (ephrin A5)
- ATP2C1 (ATPase secretory pathway Ca2+ transporting 1)
- FAR1 (fatty acyl-CoA reductase 1)
- MDM2 (MDM2 proto-oncogene)
- OCLN (occludin)
- KLC1 (kinesin light chain 1)
- MAP2K1 (mitogen-activated protein kinase kinase 1)
- DHX15 (DEAH-box helicase 15)
- RCOR1 (REST corepressor 1)
- MSN (moesin)
- ANKRD28 (ankyrin repeat domain 28)
- UBE2H (ubiquitin conjugating enzyme E2 H)
- FGD4 (FYVE, RhoGEF and PH domain containing 4)
- ST14 (ST14 transmembrane serine protease matriptase)
- GPCPD1 (glycerophosphocholine phosphodiesterase 1)
- CDC73 (cell division cycle 73)
- RRAS2 (RAS related 2)
- GSK3B (glycogen synthase kinase 3 beta)
- H1-4 (H1.4 linker histone, cluster member)
- GLS2 (glutaminase 2)
- RASA2 (RAS p21 protein activator 2)
- VGLL3 (vestigial like family member 3)
- BCAR3 (BCAR3 adaptor protein, NSP family member)
- BCL2L1 (BCL2 like 1)
- ANXA11 (annexin A11)
- LTA4H (leukotriene A4 hydrolase)
- PICALM (phosphatidylinositol binding clathrin assembly protein)
- RALGPS2 (Ral GEF with PH domain and SH3 binding motif 2)
- CFLAR (CASP8 and FADD like apoptosis regulator)
- DOCK5 (dedicator of cytokinesis 5)
- NUMB (NUMB endocytic adaptor protein)
- UBA6 (ubiquitin like modifier activating enzyme 6)
- IRF6 (interferon regulatory factor 6)
- TJP1 (tight junction protein 1)
- SNX4 (sorting nexin 4)
- LRRFIP2 (LRR binding FLII interacting protein 2)
- MNAT1 (MNAT1 component of CDK activating kinase)
- SDC4 (syndecan 4)
- UBQLN1 (ubiquilin 1)
- JARID2 (jumonji and AT-rich interaction domain containing 2)
- LHFPL2 (LHFPL tetraspan subfamily member 2)
- ZFC3H1 (zinc finger C3H1-type containing)
- NRIP1 (nuclear receptor interacting protein 1)

Decreased expression (100):
- GAPDH (glyceraldehyde-3-phosphate dehydrogenase)
- PTMA (prothymosin alpha)
- FTL (ferritin light chain)
- HSP90B1 (heat shock protein 90 beta family member 1)
- HSP90AA1 (heat shock protein 90 alpha family class A member 1)
- NDRG1 (N-myc downstream regulated 1)
- POTEF (POTE ankyrin domain family member F)
- PABPC1 (poly(A) binding protein cytoplasmic 1)
- ACTG1 (actin gamma 1)
- TMSB10 (thymosin beta 10)
- S100A6 (S100 calcium binding protein A6)
- ZFP36L1 (ZFP36 like 1 zinc finger CCCH-type)
- ERO1A (endoplasmic reticulum oxidoreductase 1 alpha)
- HMGA1 (high mobility group AT-hook 1)
- IGFBP3 (insulin like growth factor binding protein 3)
- SQSTM1 (sequestosome 1)
- RPLP1 (ribosomal protein lateral stalk subunit P1)
- ALCAM (activated leukocyte cell adhesion molecule)
- RPL35A (ribosomal protein L35a)
- S100A10 (S100 calcium binding protein A10)
- IFI27 (interferon alpha inducible protein 27)
- TPT1 (tumor protein, translationally-controlled 1)
- RPS6 (ribosomal protein S6)
- ENO1 (enolase 1)
- IFI16 (interferon gamma inducible protein 16)
- FAM13A (family with sequence similarity 13 member A)
- RPS8 (ribosomal protein S8)
- ISG15 (ISG15 ubiquitin like modifier)
- NUCKS1 (nuclear casein kinase and cyclin dependent kinase substrate 1)
- LDHA (lactate dehydrogenase A)
- TPM4 (tropomyosin 4)
- IFITM3 (interferon induced transmembrane protein 3)
- HSP90AB1 (heat shock protein 90 alpha family class B member 1)
- RPL8 (ribosomal protein L8)
- EIF1 (eukaryotic translation initiation factor 1)
- TSC22D2 (TSC22 domain family member 2)
- IFITM1 (interferon induced transmembrane protein 1)
- ANXA2 (annexin A2)
- PARP14 (poly(ADP-ribose) polymerase family member 14)
- GNAS (GNAS complex locus)
- CSTB (cystatin B)
- RAB7A (RAB7A, member RAS oncogene family)
- RPL34 (ribosomal protein L34)
- TMSB4X (thymosin beta 4 X-linked)
- RPS19 (ribosomal protein S19)
- RPLP0 (ribosomal protein lateral stalk subunit P0)
- MT2A (metallothionein 2A)
- CCND1 (cyclin D1)
- RPS3 (ribosomal protein S3)
- RACK1 (receptor for activated C kinase 1)
- ATP1B1 (ATPase Na+/K+ transporting subunit beta 1)
- CALM1 (calmodulin 1)
- NPEPPS (aminopeptidase puromycin sensitive)
- VIM (vimentin)
- RPS13 (ribosomal protein S13)
- RPS29 (ribosomal protein S29)
- HLA-A (major histocompatibility complex, class I, A)
- DSTN (destrin, actin depolymerizing factor)
- PKM (pyruvate kinase M1/2)
- FAM162A (family with sequence similarity 162 member A)
- RPL37A (ribosomal protein L37a)
- IFI6 (interferon alpha inducible protein 6)
- RPS23 (ribosomal protein S23)
- RPLP2 (ribosomal protein lateral stalk subunit P2)
- RPL12 (ribosomal protein L12)
- RBPJ (recombination signal binding protein for immunoglobulin kappa J region)
- CANX (calnexin)
- FBXO32 (F-box protein 32)
- TOP2A (DNA topoisomerase II alpha)
- EIF2AK2 (eukaryotic translation initiation factor 2 alpha kinase 2)
- TM4SF1 (transmembrane 4 L six family member 1)
- S100A9 (S100 calcium binding protein A9)
- KRT7 (keratin 7)
- P4HB (prolyl 4-hydroxylase subunit beta)
- KDM5B (lysine demethylase 5B)
- YBX1 (Y-box binding protein 1)
- LMNA (lamin A/C)
- TMBIM6 (transmembrane BAX inhibitor motif containing 6)
- RPL9 (ribosomal protein L9)
- ZNF292 (zinc finger protein 292)
- ACBD3 (acyl-CoA binding domain containing 3)
- RPL30 (ribosomal protein L30)
- RPS14 (ribosomal protein S14)
- EPCAM (epithelial cell adhesion molecule)
- CD55 (CD55 molecule (Cromer blood group))
- B2M (beta-2-microglobulin)
- RPL32 (ribosomal protein L32)
- SERPINB1 (serpin family B member 1)
- PGK1 (phosphoglycerate kinase 1)
- WASF2 (WASP family member 2)
- ERC2 (ELKS/RAB6-interacting/CAST family member 2)
- CTNNB1 (catenin beta 1)
- HLA-B (major histocompatibility complex, class I, B)
- HSPB1 (heat shock protein family B (small) member 1)
- KMT2E (lysine methyltransferase 2E (inactive))
- SOX4 (SRY-box transcription factor 4)
- RPS27 (ribosomal protein S27)
- RPL23 (ribosomal protein L23)
- KRT19 (keratin 19)
- BASP1 (brain abundant membrane attached signal protein 1)
